# Lapatinib

Organism: Homo sapiens
Source: Enrichr library Proteomics Drug Atlas 2023
Set type: proteins whose abundance changes after treatment with a compound
Resource: https://www.nature.com/articles/s41587-022-01539-0

Up-regulated or higher (149):
- ABHD3 (abhydrolase domain containing 3, phospholipase)
- ACSS2 (acyl-CoA synthetase short chain family member 2)
- ACVR1B (activin A receptor type 1B)
- ADGRG1 (adhesion G protein-coupled receptor G1)
- AGPAT4 (1-acylglycerol-3-phosphate O-acyltransferase 4)
- ANGPTL4 (angiopoietin like 4)
- ANK2 (ankyrin 2)
- APLP2 (amyloid beta precursor like protein 2)
- APOB (apolipoprotein B)
- APOE (apolipoprotein E)
- APP (amyloid beta precursor protein)
- AREG (amphiregulin)
- B3GNT3 (UDP-GlcNAc:betaGal beta-1,3-N-acetylglucosaminyltransferase 3)
- B4GALT5 (beta-1,4-galactosyltransferase 5)
- BCAR3 (BCAR3 adaptor protein, NSP family member)
- BMPR1A (bone morphogenetic protein receptor type 1A)
- C4BPA (complement component 4 binding protein alpha)
- CALCOCO2 (calcium binding and coiled-coil domain 2)
- CCPG1 (cell cycle progression 1)
- CD55 (CD55 molecule (Cromer blood group))
- CD63 (CD63 molecule)
- CDCP1 (CUB domain containing protein 1)
- CDKN1A (cyclin dependent kinase inhibitor 1A)
- CLDN3 (claudin 3)
- CLDND1 (claudin domain containing 1)
- CPA4 (carboxypeptidase A4)
- CRIM1 (cysteine rich transmembrane BMP regulator 1)
- CTSL (cathepsin L)
- CYP4F11 (cytochrome P450 family 4 subfamily F member 11)
- CYP51A1 (cytochrome P450 family 51 subfamily A member 1)
- DAP (death associated protein)
- DDR1 (discoidin domain receptor tyrosine kinase 1)
- DEPTOR (DEP domain containing MTOR interacting protein)
- ELOVL6 (ELOVL fatty acid elongase 6)
- ENTPD7 (ectonucleoside triphosphate diphosphohydrolase 7)
- EREG (epiregulin)
- ERN1 (endoplasmic reticulum to nucleus signaling 1)
- F2RL1 (F2R like trypsin receptor 1)
- FBXL20 (F-box and leucine rich repeat protein 20)
- FDFT1 (farnesyl-diphosphate farnesyltransferase 1)
- FGF19 (fibroblast growth factor 19)
- FGFBP1 (fibroblast growth factor binding protein 1)
- FGFR4 (fibroblast growth factor receptor 4)
- GAS6 (growth arrest specific 6)
- GDF15 (growth differentiation factor 15)
- GINM1 (glycosylated integral membrane protein 1)
- GJC1 (gap junction protein gamma 1)
- GRN (granulin precursor)
- HGFAC (HGF activator)
- HMGCR (3-hydroxy-3-methylglutaryl-CoA reductase)
- HMOX1 (heme oxygenase 1)
- HS3ST1 (heparan sulfate-glucosamine 3-sulfotransferase 1)
- HSPA13 (heat shock protein family A (Hsp70) member 13)
- IFITM3 (interferon induced transmembrane protein 3)
- IFNGR1 (interferon gamma receptor 1)
- IGFBP6 (insulin like growth factor binding protein 6)
- IGSF8 (immunoglobulin superfamily member 8)
- ITM2B (integral membrane protein 2B)
- ITM2C (integral membrane protein 2C)
- JAG1 (jagged canonical Notch ligand 1)
- JUN (Jun proto-oncogene, AP-1 transcription factor subunit)
- KCNK5 (potassium two pore domain channel subfamily K member 5)
- KCNN4 (potassium calcium-activated channel subfamily N member 4)
- KIAA1217 (KIAA1217)
- KLK7 (kallikrein related peptidase 7)
- LAMB3 (laminin subunit beta 3)
- LAMC2 (laminin subunit gamma 2)
- LAPTM4A (lysosomal protein transmembrane 4 alpha)
- LDLR (low density lipoprotein receptor)
- LPIN1 (lipin 1)
- LRP10 (LDL receptor related protein 10)
- LRP11 (LDL receptor related protein 11)
- LTBR (lymphotoxin beta receptor)
- MAP1LC3B2 (microtubule associated protein 1 light chain 3 beta 2)
- MFAP3 (microfibril associated protein 3)
- MFAP3L (microfibril associated protein 3 like)
- MFGE8 (milk fat globule EGF and factor V/VIII domain containing)
- MSMO1 (methylsterol monooxygenase 1)
- MT2A (metallothionein 2A)
- MYRF (myelin regulatory factor)
- NAV2 (neuron navigator 2)
- NBR1 (NBR1 autophagy cargo receptor)
- NCOA4 (nuclear receptor coactivator 4)
- NDFIP1 (Nedd4 family interacting protein 1)
- NDFIP2 (Nedd4 family interacting protein 2)
- NDRG1 (N-myc downstream regulated 1)
- NIBAN1 (niban apoptosis regulator 1)
- NPC1 (NPC intracellular cholesterol transporter 1)
- NRP1 (neuropilin 1)
- NT5E (5'-nucleotidase ecto)
- OSMR (oncostatin M receptor)
- PAH (phenylalanine hydroxylase)
- PCDH1 (protocadherin 1)
- PCDHGA10 (protocadherin gamma subfamily A, 10)
- PIP (prolactin induced protein)
- PLAU (plasminogen activator, urokinase)
- PLAUR (plasminogen activator, urokinase receptor)
- PLD3 (phospholipase D family member 3)
- PLEKHB2 (pleckstrin homology domain containing B2)
- PLK4 (polo like kinase 4)
- PLPP3 (phospholipid phosphatase 3)
- PRNP (prion protein (Kanno blood group))
- PRSS8 (serine protease 8)
- PSAP (prosaposin)
- PTPRF (protein tyrosine phosphatase receptor type F)
- PTPRS (protein tyrosine phosphatase receptor type S)
- PTTG1IP (PTTG1 interacting protein)
- RBCK1 (RANBP2-type and C3HC4-type zinc finger containing 1)
- RNF13 (ring finger protein 13)
- RNF149 (ring finger protein 149)
- RNF167 (ring finger protein 167)
- RNF19A (ring finger protein 19A, RBR E3 ubiquitin protein ligase)
- SCD (stearoyl-CoA desaturase)
- SDC4 (syndecan 4)
- SERINC1 (serine incorporator 1)
- SERINC3 (serine incorporator 3)
- SERPINB8 (serpin family B member 8)
- SERPINE1 (serpin family E member 1)
- SERPINE2 (serpin family E member 2)
- SLC20A1 (solute carrier family 20 member 1)
- SLC38A2 (solute carrier family 38 member 2)
- SLC7A11 (solute carrier family 7 member 11)
- SLFN5 (schlafen family member 5)
- SPINT2 (serine peptidase inhibitor, Kunitz type 2)
- SQLE (squalene epoxidase)
- SQSTM1 (sequestosome 1)
- STC2 (stanniocalcin 2)
- TACSTD2 (tumor associated calcium signal transducer 2)
- TAX1BP1 (Tax1 binding protein 1)
- THSD4 (thrombospondin type 1 domain containing 4)
- TIMP1 (TIMP metallopeptidase inhibitor 1)
- TMEM106B (transmembrane protein 106B)
- TMEM200A (transmembrane protein 200A)
- TMEM248 (transmembrane protein 248)
- TMEM59 (transmembrane protein 59)
- TNFRSF10B (TNF receptor superfamily member 10b)
- TNFRSF10D (TNF receptor superfamily member 10d)
- TNFRSF12A (TNF receptor superfamily member 12A)
- TNFRSF1A (TNF receptor superfamily member 1A)
- TNFRSF21 (TNF receptor superfamily member 21)
- TNFRSF6B (TNF receptor superfamily member 6b)
- TNFSF9 (TNF superfamily member 9)
- TRIB3 (tribbles pseudokinase 3)
- TSPAN3 (tetraspanin 3)
- TTYH2 (tweety family member 2)
- UGCG (UDP-glucose ceramide glucosyltransferase)
- UNC5B (unc-5 netrin receptor B)
- UPP1 (uridine phosphorylase 1)
- ZG16B (zymogen granule protein 16B)

Down-regulated or lower (148):
CCNB1 BUB1 AURKB ATAD5 SUV39H1 E2F2 FBXO5 INCENP ZMYND19 LRR1 DCLRE1B SLBP PKMYT1 CDK2AP1 PLK1 GMNN KIF20B CLSPN CIP2A TPX2 NEIL3 ARID5B AXIN2 DONSON KIF18A
PRR11 MCM10 CCNB2 ARHGAP11A PTTG1 ZGRF1 RBBP8 KIF20A ATAD2 RNF141 RAD54L SACK1D NET1 PIP5K1A GRHL1 RARA SUGT1 MKI67 WDR76 CDCA7 CDCA2 DNA2 ZNF124 GPRC5B AURKA
TK1 RHOBTB3 LMOD1 MELK PCLAF ANLN CCNF MTFR2 POLR1D USP1 SORT1 TOP2A LRRC42 ISCA2 DLGAP5 UCK1 CENPQ MIS18BP1 TPST2 CENPU HPSE RAD51AP1 TYMS TTLL4 HOXB7
PIMREG IL17RB CENPF UHRF1 HELLS SCARA3 CCDC170 CCNA1 TIPE1 AEBP2 ARHGAP19 CHEK1 MYBL2 CCDC77 CDK6 TMBIM6 DTL CDC6 ECT2 RFWD3 SHCBP1 TTK XTBD1 TP73 STK17B
ARHGEF26 ZWINT RFLNB ARMC7 DEPDC1B RBIS FAM3C SYTL3 RAD54B PBK NTHL1 PSRC1 ASPM RILPL2 CDC7 EXO1 TBC1D31 ODC1 BARD1 CDC25B ESCO2 RRM2 CDCA8 SLC25A39 DIXDC1
PLIN2 VDR DBF4 UBE2S DCLRE1C CDC20 CCNA2 DEPDC7 CDCA5 ZNF888 GRTP1 UBE2T SKP2 TACC3 KIF22 WEE1 ATP6V1F UCK2 KIF11 ARHGEF35 ORC6 BRIP1 TCF3
